# HD-specific Set Of Genes (Cluster 10) PMID28499347

Organism: Homo sapiens
Source: Enrichr library HDSigDB Human 2021
Set type: gene signatures collected for Huntington's disease research
Resource: https://www.hdinhd.org/

Genes (25):
- TXLNA (taxilin alpha)
- RSPH6A (radial spoke head 6 homolog A)
- CYB5B (cytochrome b5 type B)
- ACRBP (acrosin binding protein)
- IL24 (interleukin 24)
- DOK5 (docking protein 5)
- RND2 (Rho family GTPase 2)
- ARHGEF39 (Rho guanine nucleotide exchange factor 39)
- FKBPL (FKBP prolyl isomerase like)
- TMEM203 (transmembrane protein 203)
- PRSS51 (serine protease 51)
- PITPNM3 (PITPNM family member 3)
- CNN1 (calponin 1)
- THAP4 (THAP domain containing 4)
- GSTK1 (glutathione S-transferase kappa 1)
- SORBS3 (sorbin and SH3 domain containing 3)
- FAM220A (family with sequence similarity 220 member A)
- NOS3 (nitric oxide synthase 3)
- FAM220BP (family with sequence similarity 220 member B, pseudogene)
- MRPS7 (mitochondrial ribosomal protein S7)
- CBY1 (chibby 1, beta catenin antagonist)
- TAC3 (tachykinin precursor 3)
- FHOD1 (formin homology 2 domain containing 1)
- ARRB2 (arrestin beta 2)
- CDIN1 (CDAN1 interacting nuclease 1)

Study: PMID:28499347
